Organism: Homo sapiens
Source: Harmonizome dataset Tahoe Therapeutics Tahoe 100M Perturbation Atlas
Set type: drug perturbation
Association: gene-drug perturbation associations by differential expression of gene following drug perturbation
Measurement: gene expression by RNA-seq

Increased expression (100):
- HSP90AB1 (heat shock protein 90 alpha family class B member 1)
- IGFBP3 (insulin like growth factor binding protein 3)
- NDRG1 (N-myc downstream regulated 1)
- FTL (ferritin light chain)
- LOC112694756 (uncharaterized LOC112694756)
- HSPA5 (heat shock protein family A (Hsp70) member 5)
- PABPC1 (poly(A) binding protein cytoplasmic 1)
- FAM13A (family with sequence similarity 13 member A)
- HILPDA (hypoxia inducible lipid droplet associated)
- RTN4 (reticulon 4)
- AKAP12 (A-kinase anchoring protein 12)
- HELZ (helicase with zinc finger)
- COL6A3 (collagen type VI alpha 3 chain)
- STC1 (stanniocalcin 1)
- ERRFI1 (ERBB receptor feedback inhibitor 1)
- EEF2 (eukaryotic translation elongation factor 2)
- DDIT4 (DNA damage inducible transcript 4)
- TRA2A (transformer 2 alpha homolog)
- YBX1 (Y-box binding protein 1)
- SLC2A3 (solute carrier family 2 member 3)
- P4HA1 (prolyl 4-hydroxylase subunit alpha 1)
- JUN (Jun proto-oncogene, AP-1 transcription factor subunit)
- LDHA (lactate dehydrogenase A)
- CANX (calnexin)
- GOLGA4 (golgin A4)
- SLC6A6 (solute carrier family 6 member 6)
- RACK1 (receptor for activated C kinase 1)
- ANXA2 (annexin A2)
- TPM3 (tropomyosin 3)
- RPL3 (ribosomal protein L3)
- ERO1A (endoplasmic reticulum oxidoreductase 1 alpha)
- HSPA9 (heat shock protein family A (Hsp70) member 9)
- UBA6 (ubiquitin like modifier activating enzyme 6)
- ATP13A3 (ATPase 13A3)
- SRP54 (signal recognition particle 54)
- MYH9 (myosin heavy chain 9)
- RNMT (RNA guanine-7 methyltransferase)
- NAMPT (nicotinamide phosphoribosyltransferase)
- CXCL8 (C-X-C motif chemokine ligand 8)
- SNX13 (sorting nexin 13)
- RPS19 (ribosomal protein S19)
- PLEC (plectin)
- MDM2 (MDM2 proto-oncogene)
- PDIA3 (protein disulfide isomerase family A member 3)
- FTH1 (ferritin heavy chain 1)
- ZNF841 (zinc finger protein 841)
- TXNIP (thioredoxin interacting protein)
- EIF4H (eukaryotic translation initiation factor 4H)
- ABL2 (ABL proto-oncogene 2, non-receptor tyrosine kinase)
- EIF4G2 (eukaryotic translation initiation factor 4 gamma 2)
- BNIP3L (BCL2 interacting protein 3 like)
- HSPA8 (heat shock protein family A (Hsp70) member 8)
- WWTR1 (WW domain containing transcription regulator 1)
- FLNA (filamin A)
- MATR3 (matrin 3)
- MON2 (MON2 regulator of endosome-to-Golgi trafficking)
- SLC2A1 (solute carrier family 2 member 1)
- HYOU1 (hypoxia up-regulated 1)
- SMAD3 (SMAD family member 3)
- PPP1R15A (protein phosphatase 1 regulatory subunit 15A)
- ADM (adrenomedullin)
- FXR1 (FMR1 autosomal homolog 1)
- AP2M1 (adaptor related protein complex 2 subunit mu 1)
- KTN1 (kinectin 1)
- SPTY2D1 (SPT2 chromatin protein domain containing 1)
- RBPJ (recombination signal binding protein for immunoglobulin kappa J region)
- GARS1 (glycyl-tRNA synthetase 1)
- CNOT1 (CCR4-NOT transcription complex subunit 1)
- CLTC (clathrin heavy chain)
- USP3 (ubiquitin specific peptidase 3)
- ELL2 (elongation factor for RNA polymerase II 2)
- GNPDA1 (glucosamine-6-phosphate deaminase 1)
- LRRFIP1 (LRR binding FLII interacting protein 1)
- TFG (trafficking from ER to golgi regulator)
- MXI1 (MAX interactor 1, dimerization protein)
- OGA (O-GlcNAcase)
- PALM2AKAP2 (PALM2 and AKAP2 fusion)
- GLS2 (glutaminase 2)
- LAMC1 (laminin subunit gamma 1)
- MIDEAS (mitotic deacetylase associated SANT domain protein)
- TNNC1 (troponin C1, slow skeletal and cardiac type)
- HSPD1 (heat shock protein family D (Hsp60) member 1)
- RPS2 (ribosomal protein S2)
- PCBP2 (poly(rC) binding protein 2)
- COPA (coat protein complex I subunit alpha)
- PIK3C3 (phosphatidylinositol 3-kinase catalytic subunit type 3)
- SEC23A (SEC23 homolog A, COPII component)
- HERPUD1 (homocysteine inducible ER protein with ubiquitin like domain 1)
- BRD2 (bromodomain containing 2)
- ITGB1 (integrin subunit beta 1)
- RPS3 (ribosomal protein S3)
- FHIP1A (FHF complex subunit HOOK interacting protein 1A)
- TLN1 (talin 1)
- SON (SON DNA and RNA binding protein)
- ZNF148 (zinc finger protein 148)
- HDAC9 (histone deacetylase 9)
- FNIP1 (folliculin interacting protein 1)
- VEGFA (vascular endothelial growth factor A)
- SUCO (SUN domain containing ossification factor)
- AFF4 (ALF transcription elongation factor 4)

Decreased expression (100):
PDE4D, PTMA, GAPDH, FN1, TMSB10, NALF1, HLA-B, NLGN1, TPT1, SEMA3A, ZC3HAV1, IQCJ-SCHIP1, SEMA5A, TPM4, VIM, AGAP1, CYP1B1, WSB1, IGFBP5, PSD3, NAV1, IGF2, GNB1, RPS13, ENO2,
EXT1, RPS25, TNS3, CALD1, SCLT1, RPL38, PTPRG, ZBTB20, RPS23, FAF1, ZMYND8, RABGEF1, MT2A, ACTG1, CALM2, NAV3, SLC25A37, RPL35A, LAMB3, DHRSX, ATXN1, FBXO11, SDK1, PRSS23, S100A10,
DGKI, EIF4G3, RPL7A, PTPRK, HLA-A, CKAP4, IFIT3, ZNF804A, CD44, TOP2A, RPLP2, CHCHD2, EFNA5, PLAUR, SMC4, SLC25A36, BRAF, PXDN, HIPK2, RPL9, RAN, IFIH1, GLIS3, RPS24, TIMP3,
AEBP2, PPIB, SP100, SLC25A51, CAVIN1, SERPINE2, RPL37A, ANTXR2, EGFR, KCNMA1, GRB10, CDK13, SYT1, PMAIP1, SEPTIN9, PSMA7, SLC7A11, PGK1, ANKUB1, CARS1, PITPNC1, TIMP1, MAP4, MKI67, RPS29

Gene set: NVP-BHG712_H4
NVP-BHG712 perturbation in H4 cell line (Tahoe Therapeutics)
